# AE-39-SG01_0.1uM

Organism: Homo sapiens
Source: Harmonizome dataset NIBR DRUG-seq U2OS MoA Box Gene Expression Profiles
Set type: drug perturbation
Association: gene-drug perturbation associations by differential expression of gene following drug perturbation
Measurement: gene expression by RNA-seq

Dose=0.1uM, Methyl 2-(2-chlorophenyl)-2-(6,7-dihydrothieno[3,2-c]pyridin-5(4h)-yl)acetate, P2RY12 antagonist targeting P2RY12 (Novartis, 2806)

Increased expression (1):
ARF6

Decreased expression (1):
TMCO1

Link: https://pubchem.ncbi.nlm.nih.gov/compound/2806
